Genes Up-Regulated In Expression In PC12 Cells With AR10Q Upon Ligand Stimulation GSE50383
Mus musculus, Enrichr library HDSigDB Mouse 2021

Study: GSE50383
Set type: gene signatures collected for Huntington's disease research
Resource: https://www.hdinhd.org/

Genes (86):
Plxna1, Dgat2, Hk2, Rab11fip3, Ctxn1, Zfand5, Avl9, Sync, Mfsd2a, Dop1b, Gk5, Adam19, Bmpr2, Neu1, Stimate, Ddhd1, Cnih2, Dnajb1, Zdhhc23, Cdk19, Lrp5, Sgk3, Dock9, Agap1, Amd1,
Magi1, Fzd5, Tspan4, S100a6, Klhl7, Hoga1, Tex2, Exoc6b, Wnk2, Cpne5, Trim67, Sema4c, Depp1, Baiap2, Mllt3, Gpatch2, Sort1, Nrbp2, Hspa4l, Nf2, Mir181c, Slc25a40, Tanc2, Rad51c, Rexo5,
Arhgap44, Hes1, Fads3, Gna12, Dhcr24, Chst1, Comp, Snx22, Vash2, Pla2g15, Rasd2, Arhgap12, Gadd45g, Prex2, Araf, Adarb1, Edem1, Fut8, Dipk2a, Kctd16, Tlnrd1, Spns2, Polr3b, Gpr22, Rasd1,
Atxn7l1, Dip2b, Pla2g12a, Ppard, Wdr1, Cebpb, Kdm4b, Slc25a22, Adcyap1r1, Uxs1, Hacd3
